# CPC017 MCF7 24H-lylamine hydrochloride-10.0

Organism: Homo sapiens
Source: Enrichr library LINCS L1000 Chem Pert
Set type: genes differentially expressed after treatment with a drug or compound
Resource: https://clue.io/

Up-regulated or higher (125):
EPN2, DDX31, COQ8B, NRIP3, COL2A1, JPT2, PLS1, OSGIN1, DICER1, CPD, REG1CP, GDI2, IGF1R, EI24, PLK1, CD59, PRCP, CD44, FAIM, HEMK1, CEP76, EDEM2, CASP1, ADH5, FOXC2,
C5, LAP3, DCT, PTK2B, GREM2, AKR1C2, DNMT3L, ARHGAP35, CSF3R, SYK, RRAGA, VWA7, UBQLN2, SMNDC1, ZXDB, CACNA1D, HNRNPA3, AASS, PROS1, HINT1, ARID5B, ALG12, ADAMTS7, EDNRB, LILRB3,
FSCN1, EN1, CTNS, HNF4G, CCDC59, CARMIL1, SYNGR3, COX16, APEH, AGO2, CRCP, ADCYAP1, ZWINT, CCL25, GLRX, ADAM11, DPT, MELK, CETN1, AMDHD2, TLCD3A, BHLHE40, CAPRIN1, TAF4, PRKAG2,
DKK3, BDH2, CDC45, AQP1, CNOT8, ATP11B, GBE1, CDHR1, ZWILCH, COQ8A, ITGB6, HSD17B11, CALU, MAGEB2, IL22RA1, ESR1, ATP2B1, BCR, ALX3, CFH, CCDC144A, BCL10, CXCR3, FOXF1, C11orf71,
GPR107, CYP2A7, XPNPEP1, CREB1, ITGB5, GRM5, DPM2, CEP104, MTCL1, AGGF1, POLE2, PPP2R5A, TBC1D1, LMO4, AMACR, PTPRJ, CYP2A6, PLCE1, BIRC3, CCR9, GAPDH, ARID4B, BCKDK, CACNA2D3, PWP1

Down-regulated or lower (77):
- AARS1 (alanyl-tRNA synthetase 1)
- ACTR3 (actin related protein 3)
- ADAM3A (ADAM metallopeptidase domain 3A (pseudogene))
- ADCY9 (adenylate cyclase 9)
- ADSS2 (adenylosuccinate synthase 2)
- AFM (afamin)
- AMD1 (adenosylmethionine decarboxylase 1)
- AMH (anti-Mullerian hormone)
- APC2 (APC regulator of Wnt signaling pathway 2)
- ARL1 (ARF like GTPase 1)
- ASB4 (ankyrin repeat and SOCS box containing 4)
- ASGR1 (asialoglycoprotein receptor 1)
- ATF5 (activating transcription factor 5)
- ATP6V0A2 (ATPase H+ transporting V0 subunit a2)
- ATP6V1D (ATPase H+ transporting V1 subunit D)
- BCL7A (BAF chromatin remodeling complex subunit BCL7A)
- C6orf62 (chromosome 6 open reading frame 62)
- CALM3 (calmodulin 3)
- CAPN3 (calpain 3)
- CAPRIN2 (caprin family member 2)
- CARTPT (CART prepropeptide)
- CASQ2 (calsequestrin 2)
- CBLB (Cbl proto-oncogene B)
- CD27 (CD27 molecule)
- CDC16 (cell division cycle 16)
- CDC25A (cell division cycle 25A)
- CDKL3 (cyclin dependent kinase like 3)
- CLNS1A (chloride nucleotide-sensitive channel 1A)
- CLSTN1 (calsyntenin 1)
- CMA1 (chymase 1)
- CMPK1 (cytidine/uridine monophosphate kinase 1)
- CNOT4 (CCR4-NOT transcription complex subunit 4)
- CNTNAP1 (contactin associated protein 1)
- COPB2 (coat protein complex I subunit beta 2)
- CPNE3 (copine 3)
- CRYBB1 (crystallin beta B1)
- CYP1A1 (cytochrome P450 family 1 subfamily A member 1)
- DAXX (death domain associated protein)
- DCAF6 (DDB1 and CUL4 associated factor 6)
- DHRS7B (dehydrogenase/reductase 7B)
- DLK2 (delta like non-canonical Notch ligand 2)
- DNAJC22 (DnaJ heat shock protein family (Hsp40) member C22)
- DPY19L1 (dpy-19 like C-mannosyltransferase 1)
- DUSP3 (dual specificity phosphatase 3)
- DUSP4 (dual specificity phosphatase 4)
- EFCAB14 (EF-hand calcium binding domain 14)
- FKBP1A (FKBP prolyl isomerase 1A)
- FLJ11292
- FN1 (fibronectin 1)
- GABPB1 (GA binding protein transcription factor subunit beta 1)
- GNPAT (glyceronephosphate O-acyltransferase)
- GPR88 (G protein-coupled receptor 88)
- GUCY1A2 (guanylate cyclase 1 soluble subunit alpha 2)
- HLA-DMA (major histocompatibility complex, class II, DM alpha)
- HYOU1 (hypoxia up-regulated 1)
- IFRD2 (interferon related developmental regulator 2)
- IGSF3 (immunoglobulin superfamily member 3)
- IKBKB (inhibitor of nuclear factor kappa B kinase subunit beta)
- IKBKE (inhibitor of nuclear factor kappa B kinase subunit epsilon)
- ITCH (itchy E3 ubiquitin protein ligase)
- KYAT3 (kynurenine aminotransferase 3)
- LBR (lamin B receptor)
- LINC01565 (long independently transcribed non-coding RNA 1565)
- MROH9 (maestro heat like repeat family member 9)
- NMT1 (N-myristoyltransferase 1)
- OR10J1 (olfactory receptor family 10 subfamily J member 1)
- PTPRC (protein tyrosine phosphatase receptor type C)
- REEP4 (receptor accessory protein 4)
- ST3GAL5 (ST3 beta-galactoside alpha-2,3-sialyltransferase 5)
- STAT5B (signal transducer and activator of transcription 5B)
- TARBP1 (tRNA guanosine 2 -O-methyltransferase TARBP1)
- TEDC2 (tubulin epsilon and delta complex 2)
- TGFBR2 (transforming growth factor beta receptor 2)
- TIMM17B (translocase of inner mitochondrial membrane 17B)
- TOR1A (torsin family 1 member A)
- WNT6 (Wnt family member 6)
- ZMYM2 (zinc finger MYM-type containing 2)
